Gene list: GSE164505,GSE164506 3 V 2 INDISULAM HUMAN
Species: Homo sapiens
Database: Enrichr library RummaGEO DrugPerturbations 2025
Study: GSE164505, GSE164506
Set type: genes differentially expressed after treatment with a drug or compound
Resource: https://rummageo.com/

Up-regulated or higher (1348):
SKIL, CFAP53, SYTL4, CD151, RAB43, SLC1A1, LUM, PSMB9, ZNF461, VPS16, JCAD, HERPUD2, KCNIP1, RERGL, TIPARP, PLPPR3, MIER1, CRYBG1, TNFRSF9, CYP4V2, HERC4, CACNB2, BDKRB2, CNIH3, IKZF2,
SERPINB2, MAGEA9, EFCAB6, DOP1B, ZNF16, ZNF696, SMCO2, DNPEP, P4HA2, MOGS, ZNF623, UBR4, SEPTIN10, USP6NL, GM2A, TRIP6, UTS2, GPR37, HTR7, SGCA, L3MBTL4, IFITM3, PLEKHA5, NFE2L3, DOCK6,
C1D, COL1A1, IDH3B, SAMD4A, TANK, NTSR1, GAL3ST4, NR2F1, C8orf58, CUL7, EEF1D, TRMT1L, NAV2, SMAGP, IGFBP6, CUBN, DIAPH2, TLX3, ACSS3, SLC67A1, CMTM3, BIN3, INPP5B, WDR45, ARAP2,
SIX5, COL3A1, SHISA4, FERMT3, KIF13A, PADI2, MYL12A, LTBR, OSMR, PTGS2, CALCA, CLCN3, TAF10, PACSIN3, IL4R, AHR, TMC4, PEX6, TMEM229A, PRKG2, LTBP1, PRAME, NOXRED1, STRADB, SPRY1,
CCDC126, PIGV, CD109, GREM1, FLACC1, POGLUT3, BMAL2, HOMER3, RUNX2, EXOC6B, BNC1, NLRP9, DHX34, SULT1E1, CCDC181, ATP6V1G3, PABPC5, ARHGEF2, LRRC2, HPGDS, ANKRD36, RAD21L1, NADSYN1, BTBD8, PAWR,
CADPS2, PLAAT3, YIPF1, FBXL2, OPN3, MGP, CASP1, KIFC2, ARHGAP29, POMGNT1, IFI35, PFKFB3, SLC25A37, PAOX, ADAMTS6, CPAMD8, BLTP1, STAT2, GJA1, GNB5, LMO2, NBPF1, PTPRJ, ZNF599, SPAG6,
ERBIN, CFB, STBD1, AMOTL2, GBX2, NAA11, CCDC17, PTPN14, PDGFC, FBF1, RAD51AP2, ACOX3, SOX11, TSTD1, ANXA3, COXFA4L3, SMAD2, ASB9, COL4A6, ZDHHC15, UPK3BL1, RUNX1, PLAAT4, B3GNT5, PPID,
NEO1, PSEN1, TUBB8, TM4SF19, FAM47E-STBD1, DDX60, KLHL4, KRCC1, SCO2, F2RL2, ZNF236, KCTD19, NGF, TLR1, C17orf67, GPR39, MOGAT1, ORAI3, SOS1, CPT2, EPG5, MAP4K4, FST, STYX, GSN,
BHMT, CPTP, REST, TSPAN5, PKP3, DNAJC28, TRIM21, PAX8, ZNF436, CCDC80, PPP1R16A, C19orf67, TMEM54, RAB15, HHLA2, OPHN1, PPM1J, CNGA4, WDR55, TRIM5, BROX, GALNT12, PON2, GSAP, LRP1B,
ELF2, PIK3C3, C8orf82, PATL2, FHIP1A, CLDN14, F11R, VCAM1, AMIGO2, ADAMTS9, EXOC7, FXYD5, LRRC37A2, F2RL1, CSRP1, WLS, EMC1, NINL, FOXR2, LDAF1, POSTN, CAP1, GSDMD, PRDM8, TMEM102,
TNFAIP6, GPAT3, DENND2D, PARP10, FAM149B1, HS3ST1, NF1, CCNA1, TBC1D8B, MAGEA1, MFAP3L, UBE2L6, GMPR, KIAA1217, SLC38A4, VMA22, SERPINF1, MMP14, IGSF8, LIF, ETNPPL, DRICH1, STAM2, CSF2, MAGEA11,
STK26, NPHP1, GTSF1, MAFF, EVC, KCNJ2, CDHR5, VIM, CASTOR1, TWIST2, EPS8, ELP2, CSF3, AVPR2, RBCK1, ATG14, TBCK, TUBA1C, TRIM6-TRIM34, HIC1, SMPDL3B, MXRA8, FAM89B, SLC35D1, MBOAT1,
VANGL1, SAXO2, PLAU, FTSJ3, TJP1, SEMA3C, HPSE, FAM241A, DNAAF8, COL19A1, TBC1D2, SYTL3, AHNAK, HEATR1, CIAO1, MAST4, SNED1, RGPD5, DCTD, LARP6, GAB3, SHROOM1, MUC21, TLR3, PLEK2,
PARP12, MALL, FOXC2, TRADD, EXOC1, SNCA, PDE3A, F3, XIRP2, C2orf92, KLF14, CD96, GALNT1, COL5A3, EPB41L3, CTSO, LRRC8C, MAP3K7CL, RORB, LDLRAP1, C1QL3, SPATA31H1, CCN2, IL13RA1, CANT1,
CD302, ACCS, CLIP2, DNAJC16, AIG1, SEC16B, NPC2, LHX1, PROB1, RGPD8, MAGEA9B, TRAF1, TMEM67, EVA1A, EDN3, IER3, POLR1B, PLA2G4C, USP25, CDH11, SSR2, AUP1, HPS1, TRIM68, CREBL2,
VIPR1, SLC6A3, LYPLA2, GATB, IL15RA, INSYN2A, MOB3C, LRATD2, MICALL2, ADAM8, DOK7, MYH13, ARMCX2, PM20D1, NBEAL1, ITGB6, PTPRE, TDO2, POLR1E, KCNJ6, KCMF1, PRKG1, RIC8A, CDKL4, ARK2N,
HNMT, CCDC191, SBF2, SLC39A8, AGO3, COL5A2, EIF2S3B, IFT70A, YES1, NFKB2, GTF2H1, APOBEC3B, IFIH1, ABCG2, MAP3K8, ERAP2, RCAN3, TGIF2LX, IL32, CTNNA1, ISY1-RAB43, SOX5, DUSP5, ESCO1, GRID2,
IQSEC2, CLDN4, SPCS3, NID1, PLPP5, TRIL, RNF180, TAX1BP1, CD44, OSTF1, NRIP3, PRSS23, KCNMB4, THBS4, CFAP251, IFI44, PLEKHG4, LPP, STAT6, CCDC158, PDK4, ERG, CASP3, HTR3C, NLRC5,
IFNGR2, METRNL, ARMC3, CCL7, MPP4, ARHGAP9, LRRCC1, NDNF, IRF2, ADGRG6, ARSD, PSEN2, ZNF251, IRF7, TAOK3, RPRM, SCYL2, TPTE, TSPAN12, POTEE, MUL1, ZNF595, CRABP2, SEC14L2, GXYLT2,
MIMS2, PLA2G4A, RGPD6, HIPK3, ARHGAP39, CD93, RAB32, BEST3, IKZF1, SLC27A1, PCDHGA5, SNX10, PIK3C2A, GTF2E1, ZNF250, MICAL2, DDO, PCDHB5, CEP112, NMI, RAET1G, UCN, TMEM171, GRB14, ZNF280A,
CCDC110, RAET1E, HELZ2, MTM1, SWT1, GPR108, SCN7A, WBP1, ATL1, ING3, CPED1, SERPINB1, CYP2J2, ANKRD13C, VXN, TNFSF12, TM2D1, VAT1L, PTGR3, RTKN, ENDOV, KRT7, SRPX2, TSPAN10, ODF2L,
NBPF19, ZNF517, TMEM163, ANXA4, CHAD, MKRN3, B3GALT1, IRF9, CAV2, CTAG2, SLC45A4, LRRC1, CRYAB, IKBKE, ITGA3, IQCN, TMEM158, PCDHGB7, ST6GALNAC3, TNF, TM4SF1, MANBA, UGP2, CFAP46, ITPRID2,
GSTK1, ZC3H12A, ECM1, B4GALT6, JAG1, RIPK2, CORIN, HSFX2, EPS15, LHX8, IL1B, CABCOCO1, LYG1, BDH2, RHOC, LAMB1, PLA2G12A, PLIN3, SAP30BP, PSCA, DCN, AFTPH, ADGRL2, ERLEC1, CSGALNACT1,
RASSF8, ACY3, DHX58, HERC6, PGPEP1, TZMP1, GNS, POTEF, BRIP1, PRSS12, CORO2B, RIPOR3, TMED2, PAFAH2, PIGG, UNC50, CLDN2, POU2AF2, TAF2, SMTNL1, MOCOS, TSPAN2, PRR15L, DCDC2B, FGF5,
FBXL6, TRIM38, MOCS1, RASGRP3, EPHB6, SLC35D2, GNG8, UEVLD, TUBA8, THSD4, GRIA3, DDX60L, NPY4R2, YAP1, ZNF214, SPATA17, ASS1, STAMBP, PRRX1, CD81, TMSB4X, TNFRSF10B, SOWAHC, ESM1, UBTD1,
SP100, PTX3, CDK13, RAB3IP, MAN2B2, PDE5A, SH2D4A, DCLK2, RPA4, SLC38A3, PHC2, SH3RF3, HIP1R, CASP4, PMP22, CYTH4, EFNA4, ACVR2A, TBX18, FMNL2, ITGB1, RRP12, CD59, VMP1, FMN1,
ARHGAP10, FAM13B, PARP14, EVA1B, HPS5, ACO1, ANK3, NIPSNAP3A, NAV3, LRRC37A3, IRF1, IL1A, CCDC40, DHRS1, TAFA2, PRKCSH, CHMP5, RRAGC, CCDC24, SMU1, EMP1, NALCN, S1PR2, BBOF1, APOL3,
PPP1R1C, GPR55, BHLHE41, CRIM1, PRRG4, CER1, XKR8, HLA-E, EFHC1, ZNF644, MKNK1, SAMD9, SMIM14, LAPTM5, TSLP, KIRREL1, HOXD8, GBP2, CC2D1B, SAMD9L, BRINP3, CCZ1B, SCT, CPA5, MERTK,
S100A14, ARHGAP32, ROM1, LGALS3BP, MYH3, FEZ2, LY75-CD302, KLKB1, RGS18, TMEM200B, RNF144B, UBXN1, LAMB3, DR1, PSORS1C1, TESK2, ANKRD30A, DRC9, TBC1D3, OSTC, NR0B1, FBXL13, M1AP, PIGU, ABRACL,
SYDE1, DOK1, SH3D19, PNKD, CLIC2, UGT8, FBXL18, MYLIP, UBD, TRMT2B, ITGBL1, TACR1, EFR3A, COPB1, CCDC93, SNTB1, SACK1G, ZDHHC23, LYST, MYO16, RIPPLY1, EGF, ECHDC3, ACSF2, MED18,
ERMAP, DOCK9, PLXNC1, C4B, PRDX5, CFAP57, TLR2, NUDT22, COL4A5, HNRNPC, INSYN2B, NIBAN1, CUL9, CD82, SIGIRR, ADAM20, MAP3K6, QTGAL, GAREM1, MYH16, CITED4, FAM228B, BLVRB, ITGA5, TOM1L1,
CASP8, ITPKB, PTGS1, USP34, NMRK1, LPAR6, PARP9, ERICH2, UBA7, C1orf115, ENO4, PPP1R21, DGKE, ARL14EPL, PCDHGA11, RPL8, CEMIP2, SLFN12, TLR6, HSPB7, TSG101, IRAK2, GPATCH2, KIF13B, ARHGAP22,
ADGRF5, ERCC3, WBP1L, RNF19B, SH2D4B, ANKRD37, BNC2, PJVK, PINK1, MAN2A1, SHTN1, EPHA7, POLI, BBS9, MCUB, ARHGAP31, C12orf75, CYB561A3, RALB, SERPINB8, ANXA2, CFAP45, APOL1, WDR1, MYOF,
ZNF26, ITGA7, KIAA0319L, TYW3, PPP4R1, PCDHA4, TXNDC12, TGFBI, FRMD6, ZBTB17, FAM91A1, RASGRF2, NBPF3, TBC1D3E, SYNJ2BP, CRYZ, MAN2B1, SLC8B1, TMEM179B, ATL3, PPARG, GALE, C2CD2, GULP1, RASAL2,
SPRY2, MYOM1, MAPKAPK2, DKK1, LONRF3, MMACHC, PCYOX1, CFAP44, EHBP1L1, HLA-B, SLC52A2, CASP6, THSD1, MIB1, KDR, GORAB, TMEM185B, WNT3, TTC9C, ZNF558, ZMYM4, DOCK1, GNG12, ACP6, DNAJB14,
DDI2, KDSR, ARHGEF19, USP44, USP24, KRT18, FAM162B, PTPN21, ESRP2, ZNF365, APOL6, TXNDC9, AARD, VPS33B, C18orf32, SPON1, CAVIN3, ISLR2, OTUD1, TMCO4, CCDC73, FNBP1L, SYCP2, SULT1B1, CPT1C,
TMEM144, PCDHGA10, JADE2, CSPG5, PPP1R26, EFS, COLEC12, CMPK2, PCDH7, MOB2, NOTCH2NLC, PPIC, PDE1A, TMEM63A, FMNL3, STX3, LMLN, PTPN3, NPIPB6, AZIN2, DAAM1, KCND2, CFAP299, NRN1, MMAA,
PLPP4, ALPK1, KLF11, EBNA1BP2, COL25A1, ERC2, PCED1B, TOR1AIP2, SH3GLB1, PTGR1, RNF148, ARHGAP26, TGFBR2, RHAG, VPS13D, IFT43, CWC22, TMBIM1, HTATIP2, GLMN, GLRB, CDH2, CSF1R, NOTCH2NLB, TEAD4,
MYCT1, CPXM1, FRMD8, WNT5A, RARB, ZFP36L1, SEMA4F, CCL2, BCL10, TAF1A, TNFRSF12A, TRIP10, TMEM215, TGFBR3, TIFA, ARFIP2, ZNF284, LRRC4C, RPS6KA4, FAT1, NPAS2, ANO9, SEL1L3, C3AR1, CFAP58,
PLEKHH2, EMX1, NFATC2, PATJ, LRP10, DTX3L, FBLN7, SIRT7, IRAK3, PSMB8, COMMD5, TEAD2, LRRC15, LTA, NOC3L, HELB, CNTN5, GBP4, POLR2J3, PRKAB1, CD99, PPCS, ANXA1, ANO3, DKK2,
TCAF2, TTC39B, LMO7, MEIS1, FAM131B, RSAD2, NEK11, SIPA1, RNASEH1, LRIG1, GBP1, SLC45A3, SLC41A2, DAGLB, S100A10, HSD11B1L, RMDN2, MYC, TAF13, PKN2, FAM114A1, PLPP6, ITGAL, EPHA5, CTSW,
RNF215, GYPE, TSGA10, C1orf54, TCEA3, SAMD15, SLCO1C1, ADRA1A, ITPRIPL2, ERVW-1, TGIF1, ANKRD45, RNF213, PARP8, DEMA1, AGBL2, FAM89A, PSMA7, EMILIN2, CFAP69, PDE10A, LECT2, GLI3, SLC44A3, ZNF7,
ARHGAP12, S100A2, SERPINE1, RELB, BEND6, CHMP1B, HOMER1, ADAM21, TMEM229B, NGEF, NPC1, ELOF1, PARD6G, CLCN1, CYBRD1, DCAF17, GALR2, CAVIN1, S100A13, KATNAL2, MAP9, LTBP3, PPFIA2, GPR84, GPC4,
CCDC146, HMCN1, PAEP, TMEM65, BTN3A1, LLGL2, DHRS3, HMGA2, CIRSR, HECA, BAZ2B, SLC2A10, CXCL10, VWA5A, EBF4, PCDHB3, PRNP, CCDC157, ZNF45, TMSB10, GMNC, TSHZ1, SHFL, C1RL, TMEM219,
MVP, PBXIP1, MSRB3, IL22RA1, SCOC, HIVEP2, XG, INO80B, ELMOD3, ANTXR2, DHX32, PLRG1, MYCBP, ARSJ, SYNGR2, FLRT2, ACTBL2, MTTP, ICAM1, ART4, PTPRC, TMEM53, PCDH11X, ZBTB49, MAFK,
ITPRIP, FRMPD4, JAK1, SUMF1, EMP3, CAV1, PLPP1, DISP1, MUC15, CTAG1A, FSTL1, METTL27, HLX, VRK2, TNFRSF4, COL16A1, SPINK4, HLA-F, PSD4, MOB1A, GPR183, TNFRSF11A, WASHC2A, PLBD1, MEST,
ZNF396, FKBP2, HERC5, STXBP5L, FAHD2B, FLII, TCEANC2, DDAH2, NPAS3, IL36G, MALT1, UBASH3B, AXL, LARGE2, KLF8, NUP160, PI15, C8orf76, WWC1, CATSPER1, LTB, PEAK1, LGALS3, LRIG3, HKDC1,
RFNG, ZNF554, TLL1, NR3C1, LOXL2, ADH6, CD68, FUCA1, BAIAP2L1, ITGA10, COL9A1, EPN3, MACF1, DGKH, VCAN, OR10AC1, WHRN, MOXD1, FRRS1, LRRK1, MARCHF3, CLRN3, HNF4G, ERGIC3, LEPROT,
ZNF343, CLBA1, IFITM10, ELL2, ZNF641, MYL12B, MROH2B, PDCD1LG2, TCP11L2, CEBPE, FRMD4A, SLC44A1, PHLPP1, GRPR, KRT80, TDRD7, PCDHA9, MYPN, GOLGA3, PPIE, CIDEB, HMCN2, CTSS, LYPD6, PLCG2,
UGGT1, LYPD6B, USP18, PTPRZ1, DRAM1, KL, ANXA5, SPTBN1, ITGA6, MYCBP2, MYO6, WNT9A, FAM111A, GPR88, ASB5, PDCD6, GSDME, MMP19, WIPI1, DNALI1, OPTN, NBPF10, S100A3, PHF11, MMP9,
TAGLN2, SLC25A24, CD34, HAS2, HRNR, IFITM2, PYGL, BTN3A2, PTER, NODAL, AMT, WASHC2C, MITD1, CATSPERT, GPR161, EPHA2, WWC3, RARS1, MPPE1, GNG11, NTN1, UACA, DOCK2, MPP3, BIRC3,
PLAUR, TBC1D30, BTN3A3, BACE2, AASS, STK24, F2R, DDX18, ANXA10, ZNF860, GNL2, TES, C2orf15, SLC16A3, TPBG, CCDC42, TMEM87B, LOC102723407, DUSP6, CCDC169-SOHLH2, LDHA, TEP1, MTMR11, STXBP2, TM4SF18,
KLHL2, NPIPA5, MAP3K21, VAMP5, LZTS1, ANKLE1, SYT9, PPP2R3A, NPEPL1, NEK10, SNX25, CREB3L4, SRPX, IGF2BP2, TMEM156, RAB34, CCDC102B, NFIL3, ACSL5, TXLNA, FANK1, GFPT1, SNPH, NEUROG2, BMP4,
VPS28, OCIAD2, MTARC2, IGSF1, GAS7, AKR7L, EVC2, POC1B-GALNT4, BTBD10, FLT1, ZNF717, ZNF521, TIE1, PLCZ1, BBS12, SPAM1, ITGA2, CLDN23, AKAP6, WWTR1, USP33, SHARPIN, SP140L

Down-regulated or lower (397):
AASDHPPT, ABCB11, ABCG1, ACSF3, ACVR1B, ADAMTS19, ADCYAP1R1, ADD2, AGPAT3, AK1, AKR1E2, ALDH1L2, ALK, AMER3, AMY2A, ANAPC15, ANK1, ANXA2R, APBA1, APLP1, ARHGAP11A, ARL9, ARRB1, ASNS, ATCAY,
ATF4, ATF7IP2, ATP1A3, ATP1B1, ATP5MG, ATXN10, BEND4, BMP7, BSN, C14orf39, C1orf226, C4orf33, C6orf132, CACNA1H, CACNG7, CAMKV, CAMSAP3, CARMIL3, CBX6, CCBE1, CCDC177, CCDC92B, CD163L1, CD55, CDH12,
CDK5R2, CDT1, CELF4, CELSR2, CEND1, CGB1, CGB2, CHEK1, CHST15, CHST8, CKMT1A, CKMT1B, CLEC14A, CLSTN2, COL21A1, COX17, COX4I1, CPLX2, CPNE4, CPNE7, CPPED1, CRB2, CRYGD, CT55, CTNNA2,
CUL5, CYP7B1, DCX, DDX25, DGKK, DIPK1B, DIRAS1, DLX6, DPF1, DPP6, DPP7, DPYSL5, DYNC1I1, EEF1A2, EFNB1, EID2, ELAVL3, ELOVL2, ENPP2, EYA4, F12, FABP5, FAIM2, FAM13A, FAM43B,
FARSB, FBXL15, FCHO1, FGD5, FOXN4, FRY, FXYD6-FXYD2, FYN, GABRA1, GABRA4, GABRB1, GALNT14, GAP43, GDAP1L1, GJD2, GLDN, GNAO1, GPM6B, GPRIN1, GRAMD4, GRID1, GRIK3, GRIP2, GSTP1, GSTT1,
GSTT2B, GTPBP1, GTSE1, H2AJ, H3-7, HAND1, HDAC2, HENMT1, HMGCLL1, HNRNPA1, HOXC10, HOXC11, HOXC13, HOXC9, HOXD13, HPCAL4, HRH3, HTR2C, HYCC1, HYLS1, IGF2BP1, IGSF21, IGSF9B, INA, INPP5J,
IQSEC3, IRX6, ITPK1, JAKMIP2, JAM3, KBTBD13, KCNB1, KCNH1, KCNH4, KCNH5, KCNJ12, KCNK10, KCNK3, KCNN1, KCNT1, KIAA0408, KIF1A, L1CAM, LASP1NB, LDB2, LEF1, LILRA6, LIN28B, LINGO1, LPAR4,
LPCAT2, LRFN2, LRTM2, LYN, LZTS1, MAGEB2, MARCKS, MCF2L, MCTP2, MED12L, MEGF6, METAP2, MGAT5B, MINAR2, MLH3, MMP24, MRPL23, MSX2, MTCL3, MVD, MYCN, MYEF2, MYT1L, NDUFA6, NDUFC2,
NELL1, NKX6-1, NMUR2, NOL4, NOS1AP, NOVA1, NPIPA8, NR2F2, NRARP, NRIP1, NRXN1, NRXN2, NUDT10, NUDT11, NXN, OLFM1, OLFM3, ONECUT2, OPRM1, P2RX3, PAQR9, PARVA, PAX5, PAX7, PAXX,
PCARE, PCDH1, PCDH17, PCDH9, PCDHA11, PCDHB4, PCDHGA1, PCMT1, PCOLCE2, PDE2A, PDIA2, PDXP, PDZD2, PIM3, PITX1, PKMYT1, PLD6, PLPPR4, POLR3H, POU3F2, PRICKLE1, PRKCZ, PRLHR, PRR20E, PTPN20,
PXYLP1, QPCT, RAB39A, RAB3A, RALGDS, RBX1, RDH13, RGMA, RHOU, RIMS2, RIMS4, RNASEL, RNF166, RNF217, ROBO2, RPH3A, RPS10-NUDT3, RPS2, RPS6KA6, RPSA2, SCG3, SCN3B, SCRT1, SCRT2, SDHD,
SEMA6A, SEPTIN3, SERINC5, SEZ6, SEZ6L, SGSM1, SHANK1, SHANK2, SIRAL2, SIX3, SLC12A3, SLC16A14, SLC16A6, SLC17A9, SLC18A2, SLC18B1, SLC1A3, SLC25A21, SLC25A39, SLC7A14, SLC8A3, SLCO5A1, SLIT3, SLITRK1, SMDT1,
SMIM18, SMIM45, SMPD3, SNU13, SOWAHA, SOX2, SOX7, SPATA46, SPCS2, SPINK5, SPOCK3, SRRM4, SST, SSTR1, SSUH2, SSX1, ST8SIA2, ST8SIA3, STMN3, STON2, SUN2, SVOP, SYCP2L, SYN1, SYNGR1,
TAB1, TBX5, TCEAL5, TCP1, TDRD1, TENM4, TH, THAP12, TLCD3B, TLE1, TLX1, TMEM145, TMEM178B, TMEM273, TMOD1, TP53, TP73, TPBGL, TPRG1, TRAPPC2L, TREX1, TRIM59, TRIM61, TRIM71, TSPAN6,
TUBB2B, TUBB4A, TUBGCP5, UNC13A, UNC5A, USP2, USP22, USP32, UTRN, VAX2, VPS26B, VSTM2A, VSTM2L, WSCD2, XKR7, ZFP3, ZMAT4, ZNF100, ZNF114, ZNF135, ZNF253, ZNF320, ZNF418, ZNF486, ZNF501,
ZNF502, ZNF506, ZNF516, ZNF536, ZNF556, ZNF560, ZNF577, ZNF586, ZNF626, ZNF649, ZNF671, ZNF677, ZNF681, ZNF69, ZNF718, ZNF726, ZNF730, ZNF732, ZNF883, ZNF90, ZNF93, ZSCAN1
